Perturbed factor: SUB1 (DataSet_02_161)
Organism: Homo sapiens
Source: KnockTF
Method: differential expression after knockdown or knockout of a transcription factor or cofactor; direction is not given

Most changed genes, in the source's order (500):
TNFRSF6B, KNDC1, MBP, PRDM16, DNAH6, FHIP1A, EPB41L4A, PKD1L1, KCND2, GDPD4, MYO10, PRTG, IL11, CGB2, ARC, ALDH8A1, MX1, SCNN1A, LYNX1, SUB1, PLEKHB1, YBX2, NECTIN1, ARNT2, ARHGEF37,
ALS2CL, SLC25A27, HAS1, ANKK1, NPB, PLEK, CYP11A1, LTF, SACK1E, RRAGD, NHSL1, KLHDC8A, TIPE2, CDHR3, NBEA, GPT, CEND1, NPHP1, NLRC5, IL5RA, GRM8, GREB1, TECTA, EPHA4, PROX1,
ABCC6P1, SHD, TGFB2, SMO, THSD1, ARK2C, A1CF, FAM167A, HKDC1, SYNPO2, RTKN2, PRKN, ABLIM1, GABRA2, LOC100268168, SYCE1L, AKNAD1, ZFP42, RGS18, SLC25A48, CAMK2A, MEFV, FBLN2, PMFBP1, TFAP2E,
SCARF2, ANO1, MMP13, FARP1, H3C12, SYN3, SCARNA2, TMEM40, LRAT, ZFHX2, ASB15, PDLIM3, CMTM5, THSD4, PRAP1, NLRP3, FADS6, BRSK2, NEU4, H1-5, AQP7, DMKN, IFFO1, MYBPC2, DCDC2B,
FSTL4, IL13RA2, SH3BP4, FAM151B, PDE1C, LARGE1, TAS1R1, BST1, OAZ3, VCAN, ABCG2, OSBPL1A, LRIG1, SLC5A12, KCNMA1, SYN2, PLXDC1, EBF1, RAPSN, DNAH12, TSPYL5, PAPOLB, BIRC7, CCL27, TNS4,
PTPRE, PPP2R2B, RAB37, PGC, SPMAP2, CD274, ITGAL, ATP1A2, SLC9A7, EBF4, ACE2, MSI1, MMRN1, ETNK2, ST14, SERPINB8, CSF1R, KIF4B, GNAT2, DGKG, ACP5, TSTD1, LOC153910, VRTN, PGLYRP4,
EPO, ANKRD33, SNORA71A, CAMK2B, H2BC3, DRD4, SCN8A, TMEM125, KLHL4, CACNG7, ERMN, SORL1, CLVS2, IGFBP3, WDR64, ROBO1, TMEM151B, KIF19, MGAM, NPY1R, SEMA3E, RUNX3, CIMAP1D, ERC2, CLDN4,
MAGED4B, MAPK8IP2, MGAT4A, ATP6V1C2, REPS2, CLDN23, ZBTB16, CIDEC, ABR, TMEM176A, ARSI, C9orf153, HES2, HHLA2, APC2, IL1B, MRO, CHST5, PIK3R5, KCNJ16, PSD3, HYDIN, TPPP2, S1PR5, GHRL,
POPDC2, PCDHGB1, CCNI2, LILRB3, SLC6A13, ULK2, SLC26A4, SPOCK2, BICDL1, ACTC1, SH2B2, RUNDC3A, MYCT1, GDF1, NECTIN4, NPM2, ZNF875, CKAP4, DMGDH, SSH3, RBM44, KRT79, CPA5, MCHR1, SLC8A2,
CACNA2D4, CRYBG1, PLCD4, MYOF, SOX13, IL17RD, CAMK2D, ANK2, RBMS1, KLK7, RSPH10B2, TM4SF1, OR2A20P, SBK1, JAKMIP3, CNGA1, SRCIN1, PYROXD2, FGFR1, OR2T8, TEX14, CYP2U1, C1orf141, LEMD1, KCNJ15,
LTBP2, HLA-DPA1, ZP1, PROK2, MGAT5B, RAB40A, CIMIP2B, CDC42EP5, PITX3, CSTA, TNFSF12, SLC39A5, AIM2, SARDH, CHN1, THAP10, HRH1, DAB2IP, CELF4, C10orf95, ABCC11, NR3C2, LRRTM1, ZFP28, C10orf55,
ANKRD24, PLAC8L1, TCF24, ABCC6, SGCG, CCL25, PHYHD1, TMEM92, NLRC4, ZNF516, KLF8, AQP9, RGS9, PCDH12, BTN1A1, TRPV5, MIP, EMX1, DUOXA1, GASK1A, TDRD9, OR51E2, B3GNT3, KIF1A, ENAH,
SLC4A8, GJC3, COL9A1, MT1G, GPNMB, ANKRD6, TBC1D3C, TUBA8, SCN5A, HCST, HEG1, SLC22A15, PLXNA2, LRP4, ATP8B4, KLF12, KLHDC7B, GSTT2B, ZNF385D, PI16, MYRIP, TMEM221, IQCF3, PCDHGA8, DGCR5,
ACP3, TRIM2, SGCB, CTSE, ADRA1D, RPPH1, ARTN, EPS8L3, GUSBP3, ARHGEF5, GABRR2, ZSWIM5, GPX1, ALDH3A2, NTSR1, CGB1, CFAP96, ISG20, ALDH3B1, S100A5, CDH15, NIBAN3, SLAIN1, CASC2, EYS,
F2RL2, ZNF843, NPR3, FLACC1, SH3RF2, CDK18, MUC12, SLC23A1, C1orf21, HPGDS, SLC7A7, RAPGEF4, MPO, ROS1, COL5A3, DSP, TCL1A, RASSF2, IGFBP5, PLA2G2D, CA14, TEK, TNN, AMOT, FLRT1,
YWHAH-AS1, SIGLEC9, COL5A1, TTLL9, PRAM1, MYH11, DSC1, HAVCR2, PI15, FAM171B, CRIM1, TKTL2, GJA1, LGI2, CYGB, CTLA4, SLC6A20, PRSS12, GSDMA, SCARA5, KLHL30, XKR6, LINC02908, CTAGE10P, SRL,
ZNF829, COL4A6, ABCA4, C2orf72, FAAH, IL15, AFP, LOC653712, TRDN, NAV2, FAM153A, PLA2G4B, CLTRN, CDH26, FAM194C, PAEP, PDE5A, TFDP3, SYTL2, H2AC20, BCHE, TWIST1, ENTHD1, COPZ2, CLEC18A,
BICDL2, SYNGR4, CDHR4, GLB1L3, HBB, PIGY, NPC1L1, KCNG1, FAM170B, IFI27L2, LMTK1, VPREB3, GNAZ, CAPN3, AGAP2, SLC2A10, RSPH4A, THBS4, TRERF1, HTR1D, BACE2, COLQ, MPZL2, HAVCR1, CHST3,
GPR55, SYCP3, SLC5A10, S1PR3, CCL26, CXCL1, ITGAX, ZNF556, DNAJB13, SCRT2, GNMT, FPGT-TNNI3K, ATP8A1, KCNE1, LCN12, POLR2J2, DNAI7, CNIH3, TNFRSF4, MYO1G, C2orf81, SPATA13, CFHR3, CD79B, DNAAF8,
SLC22A11, HPSE, MS4A13, RTL5, OR13A1, RBMS2, SELPLG, BCAS4, BEND6, GPD1, TLN2, ITGA3, FAM86B2, GRIK5, CD163L1, ELF3, MAT1A, KCTD19, OR4F21, SH2D4B, SERINC4, LY6G6F, TNFSF14, ALDH1L1, MMP24
